Organism: Homo sapiens
Source: Enrichr library LINCS L1000 Chem Pert
Set type: genes differentially expressed after treatment with a drug or compound
Resource: https://clue.io/

Up-regulated or higher (12):
ERAP2 POSTN FMOD PTGIS TIMP1 KLK11 A2M WIF1 LTF TSPAN8 KCNMA1 DDX10

Down-regulated or lower (5):
IGHM NUSAP1 PLK1 PXDN SPON2

Gene set: LJP007 A549 24H-DCC-2036-3.33
